Organism: Homo sapiens
Source: CM4AI KOLF21J CRISPRi Gene Perturbation Atlas, Harmonizome

Up-regulated genes (201):
LRCH4, CNN1, TBC1D21, B3GNT9, PF4V1, MGMT, COMP, TCHP, SLC35E1, CCL17, ADGRE1, LOC124902436, FBXO40, JAK2, ADAMTS9, UCHL1, OVGP1, PPP1R13B, PAPOLB, DHPS, CHRNA6, SIRT2, ADAM23, ANGPTL5, C13orf46,
SST, CCDC25, TPRX1, CENPE, GJB5, ACSM1, OR2AG1, CELA2A, PDE6C, CARD6, SLC6A20, LY6G5C, ITGA10, SCP2, ALOXE3, CYP4A22, CFAP206, PTGDR, SGPP2, HPX, CXorf65, PRSS57, ASIC4, LOC124906010, TPSD1,
STAB1, OR4D1, MAPK11, FYB1, LIX1, KLHL34, CTNND1, GLB1, CD8B, IMPG1, PAX6, ANXA8, SERPINE1, TBX22, TM4SF1, PTP4A1, ANPEP, CADM1, INO80D, APOC4, PLA2G2C, RSPH6A, ADGRG4, RGS11, NEUROD4,
EXOC3L1, DNAJC19, GPAT2, NCR3LG1, RPL24, KCNJ4, CLEC4D, ERCC5, LYVE1, C4orf50, NHERF1, SGO2, NUTM2D, EFCAB11, ZNF106, CTRC, BMERB1, ORAI2, CEBPB, CTSS, MTTP, ANO7, SLC25A45, CPLX4, UTS2,
SCGN, PAX5, CIST1, CTXND2, SLC51B, TAF9B, FAM153A, FOXP3, ACE2, KLK7, LDLRAD2, ARHGAP20, ZC3H11C, RGS9BP, CD34, VN1R2, UBQLNL, HUS1B, GUCY1A1, SLC28A2, PARP3, RTL5, SLC13A2, STX11, CATSPERZ,
TNR, NXF2B, ZDHHC5, LRRC46, TDRD9, FAM151A, MYO1G, RECQL4, GK3, IDO2, MS4A6E, ADRA2A, SEMA6A, FITM1, NKAPL, WNK4, IQCN, TMIGD1, SCG2, FPR1, CD40, INTS8, PRICKLE2, TGFB3, TTC24,
ZNF658, CACNG3, MAGEB3, SLC39A5, TBC1D25, TCN1, PIGH, TGM1, LAMB4, MB, DPEP2NB, PNPLA1, MBD6, TRAF3IP3, CD200R1, NPIPB9, DNTT, PNMA6F, VWC2L, SLC23A3, OFD1, PRDM12, GOLGA8H, SAMD15, BHLHE40,
RAET1G, CXCL13, LAMP3, PDIA2, PIM1, URB2, SLAMF6, CLRN1, ASB11, OR56A3, IZUMO1, ZNF396, SMIM32, IRF7, CXCL2, ALOX5AP, NDUFA2, KLHL35, CCL5, IRF5, SLX1A, TMEM212, CD86, CNTN6, COL6A6,
HGD

Silenced gene: ZNF114
